# CPC012 NPC 24H-vorinostat-10.0

Organism: Homo sapiens
Source: Enrichr library LINCS L1000 Chem Pert
Set type: genes differentially expressed after treatment with a drug or compound
Resource: https://clue.io/

Up-regulated or higher (112):
- AAGAB (alpha and gamma adaptin binding protein)
- ABCA5 (ATP binding cassette subfamily A member 5)
- ABHD2 (abhydrolase domain containing 2, acylglycerol lipase)
- ADAM17 (ADAM metallopeptidase domain 17)
- ADAM3A (ADAM metallopeptidase domain 3A (pseudogene))
- ADCYAP1 (adenylate cyclase activating polypeptide 1)
- ADM (adrenomedullin)
- AKR1C2 (aldo-keto reductase family 1 member C2)
- ALDOB (aldolase, fructose-bisphosphate B)
- AP1M2 (adaptor related protein complex 1 subunit mu 2)
- APOOL (apolipoprotein O like)
- ARFGAP1 (ARF GTPase activating protein 1)
- ARHGEF2 (Rho/Rac guanine nucleotide exchange factor 2)
- ARL4C (ARF like GTPase 4C)
- ARPC2 (actin related protein 2/3 complex subunit 2)
- ASB4 (ankyrin repeat and SOCS box containing 4)
- ATP2C1 (ATPase secretory pathway Ca2+ transporting 1)
- ATP6V0E1 (ATPase H+ transporting V0 subunit e1)
- AURKA (aurora kinase A)
- BAIAP2 (BAR/IMD domain containing adaptor protein 2)
- BGN (biglycan)
- BHMT2 (betaine--homocysteine S-methyltransferase 2)
- BLNK (B cell linker)
- BLOC1S1 (biogenesis of lysosomal organelles complex 1 subunit 1)
- BMP15 (bone morphogenetic protein 15)
- BUB1 (BUB1 mitotic checkpoint serine/threonine kinase)
- C11orf71 (chromosome 11 open reading frame 71)
- C1QA (complement C1q A chain)
- C1QB (complement C1q B chain)
- C9ORF38
- CA14 (carbonic anhydrase 14)
- CACNA1D (calcium voltage-gated channel subunit alpha1 D)
- CACNB2 (calcium voltage-gated channel auxiliary subunit beta 2)
- CALM1 (calmodulin 1)
- CARMIL1 (capping protein regulator and myosin 1 linker 1)
- CCDC144A (coiled-coil domain containing 144A)
- CCT6A (chaperonin containing TCP1 subunit 6A)
- CD44 (CD44 molecule (IN blood group))
- CD58 (CD58 molecule)
- CD86 (CD86 molecule)
- CDC40 (cell division cycle 40)
- CDK10 (cyclin dependent kinase 10)
- CDK13 (cyclin dependent kinase 13)
- CDK5R1 (cyclin dependent kinase 5 regulatory subunit 1)
- CDKN2A (cyclin dependent kinase inhibitor 2A)
- CDYL (chromodomain Y like)
- CFH (complement factor H)
- CHIT1 (chitinase 1)
- CHMP6 (charged multivesicular body protein 6)
- CLSTN1 (calsyntenin 1)
- CMPK1 (cytidine/uridine monophosphate kinase 1)
- COPZ1 (coat protein complex I subunit zeta 1)
- CPNE3 (copine 3)
- CREBL2 (cAMP responsive element binding protein like 2)
- CTAGE11P (CTAGE family member 11, pseudogene)
- CTSS (cathepsin S)
- DCT (dopachrome tautomerase)
- DCUN1D4 (defective in cullin neddylation 1 domain containing 4)
- DHRS12 (dehydrogenase/reductase 12)
- DNAJC7 (DnaJ heat shock protein family (Hsp40) member C7)
- DPM2 (dolichyl-phosphate mannosyltransferase subunit 2, regulatory)
- DR1 (down-regulator of transcription 1)
- EDA (ectodysplasin A)
- EDA2R (ectodysplasin A2 receptor)
- EGFR (epidermal growth factor receptor)
- EPHA3 (EPH receptor A3)
- FOXG1 (forkhead box G1)
- FRS2 (fibroblast growth factor receptor substrate 2)
- GOLGA1 (golgin A1)
- GRTP1 (growth hormone regulated TBC protein 1)
- GSTA4 (glutathione S-transferase alpha 4)
- HESX1 (HESX homeobox 1)
- HLTF (helicase like transcription factor)
- HMOX2 (heme oxygenase 2)
- HPRT1 (hypoxanthine phosphoribosyltransferase 1)
- HSPH1 (heat shock protein family H (Hsp110) member 1)
- IFNA2 (interferon alpha 2)
- IGHM (immunoglobulin heavy constant mu)
- KDM5A (lysine demethylase 5A)
- LAMB4 (laminin subunit beta 4)
- LARP1 (La ribonucleoprotein 1, translational regulator)
- MBOAT7 (membrane bound acylglycerophosphatidylinositol O-acyltransferase MBOAT7)
- MELK (maternal embryonic leucine zipper kinase)
- MINDY1 (MINDY lysine 48 deubiquitinase 1)
- MTF2 (metal response element binding transcription factor 2)
- NPEPL1 (aminopeptidase like 1)
- PIK3R3 (phosphoinositide-3-kinase regulatory subunit 3)
- PLEKHM1 (pleckstrin homology and RUN domain containing M1)
- PLS1 (plastin 1)
- PLXNA1 (plexin A1)
- PRX (periaxin)
- PSME2 (proteasome activator subunit 2)
- RASGRF1 (Ras protein specific guanine nucleotide releasing factor 1)
- REEP4 (receptor accessory protein 4)
- RETREG2 (reticulophagy regulator family member 2)
- RPA1 (replication protein A1)
- RPL18 (ribosomal protein L18)
- RREB1 (ras responsive element binding protein 1)
- SERPINB13 (serpin family B member 13)
- SLC35F6 (solute carrier family 35 member F6)
- SLC3A2 (solute carrier family 3 member 2)
- SLC5A6 (solute carrier family 5 member 6)
- SPINK2 (serine peptidase inhibitor Kazal type 2)
- VCAM1 (vascular cell adhesion molecule 1)
- WHRN (whirlin)
- YJU2 (YJU2 splicing factor homolog)
- ZNF586 (zinc finger protein 586)
- ZNF813 (zinc finger protein 813)
- ZNF821 (zinc finger protein 821)
- ZNF83 (zinc finger protein 83)
- ZNF862 (zinc finger protein 862)
- ZNF91 (zinc finger protein 91)

Down-regulated or lower (155):
AASDHPPT, ACSF2, ADCY2, AGER, AKT1, AKTIP, ALDH3A2, ALDH6A1, ALPL, ALX3, ANAPC5, APOBEC3G, ARHGAP19, ARHGAP32, ARHGAP33, ATP8B2, AVEN, BAZ2A, BBLN, BCLAF1, BICD2, BLCAP, BMP4, BRF2, C1orf56,
CAD, CALU, CALY, CAND2, CAV1, CCDC81, CCL17, CCNC, CCNT2, CDHR1, CDKN2D, CEP76, CFLAR, CHD4, CHD7, CHML, CHMP2B, CHRNA4, CILP, CLCN7, CLEC7A, CMAS, COCH, COL10A1, COL11A1,
COL16A1, COPE, COX7C, CPA2, CPLANE1, CREB1, CRISP3, CRK, CROCCP3, CRY2, CRYBB2P1, CRYZ, CWH43, DBP, DCAF11, DEFB1, DFFB, DUSP4, ECPAS, EFCAB11, EIF1AX, EIF5A, ESYT1, ETAA1, FAM162A,
FAT1, FBLN1, FOXM1, FRMPD4, GABRR2, GAPDH, GFPT1, GK2, GLOD4, GM2A, GMNN, GPR137, GYG2, HAX1, HBB, HLA-DQB1, HNRNPA3, ID3, ID4, IDH3G, IFNA14, IFRD1, IL12A, INO80B, KCNA6,
KIAA0319L, KIF1C, KIF20B, LAMP2, LILRB3, MAP2K2, MEST, MFNG, MSH6, MTFR1, MVB12B, NALF2, NAV2, NOS2, NOX4, NOX5, NPAS2, NPR2, NR4A3, NRIP2, NRIP3, NRXN3, OGFRL1, OR7C1, P2RY14,
PIGB, PLCE1, POP4, POU3F2, PPFIBP2, PPP1R13B, PPWD1, PSRC1, PTPRF, PUF60, RBCK1, RIMBP2, RPL39L, RTN3, RUVBL1, SHB, SRC, STAMBP, TAF6, TAFAZZIN, TALDO1, TANC2, TCF12, TMCO1, TMPRSS3,
TPD52L2, TSSK2, YRDC, ZBTB24, ZNF407
